Gene list: LJP006 HT29 24H-PD-0325901-0.04
Species: Homo sapiens
Database: Enrichr library LINCS L1000 Chem Pert
Set type: genes differentially expressed after treatment with a drug or compound
Resource: https://clue.io/

Up-regulated or higher (81):
- AFF1 (ALF transcription elongation factor 1)
- AKR1C3 (aldo-keto reductase family 1 member C3)
- AKR7A2 (aldo-keto reductase family 7 member A2)
- ALDH1A1 (aldehyde dehydrogenase 1 family member A1)
- AMACR (alpha-methylacyl-CoA racemase)
- ANK3 (ankyrin 3)
- ANKRD36B (ankyrin repeat domain 36B)
- ANPEP (alanyl aminopeptidase, membrane)
- ANXA4 (annexin A4)
- BCL11B (BCL11 transcription factor B)
- C1orf115 (chromosome 1 open reading frame 115)
- CEBPA (CCAAT enhancer binding protein alpha)
- CES2 (carboxylesterase 2)
- CFB (complement factor B)
- COLEC12 (collectin subfamily member 12)
- CPA3 (carboxypeptidase A3)
- DAPK1 (death associated protein kinase 1)
- DEFB1 (defensin beta 1)
- EFNA1 (ephrin A1)
- EFNB2 (ephrin B2)
- ERBB2 (erb-b2 receptor tyrosine kinase 2)
- ERBB3 (erb-b2 receptor tyrosine kinase 3)
- FOXO4 (forkhead box O4)
- FUCA1 (alpha-L-fucosidase 1)
- GRN (granulin precursor)
- HCP5 (HLA complex P5)
- HLA-DQA1 (major histocompatibility complex, class II, DQ alpha 1)
- HLA-E (major histocompatibility complex, class I, E)
- HLA-F (major histocompatibility complex, class I, F)
- HOOK2 (hook microtubule tethering protein 2)
- HPGD (15-hydroxyprostaglandin dehydrogenase)
- IARS2 (isoleucyl-tRNA synthetase 2, mitochondrial)
- IFI27 (interferon alpha inducible protein 27)
- KLHL24 (kelch like family member 24)
- LRIG1 (leucine rich repeats and immunoglobulin like domains 1)
- LXN (latexin)
- LY75 (lymphocyte antigen 75)
- LYZ (lysozyme)
- MAF (MAF bZIP transcription factor)
- MAGED1 (MAGE family member D1)
- MCOLN1 (mucolipin TRP cation channel 1)
- MVP (major vault protein)
- NIPSNAP1 (nipsnap homolog 1)
- OPTN (optineurin)
- ORAI3 (ORAI calcium release-activated calcium modulator 3)
- PAN2 (poly(A) specific ribonuclease subunit PAN2)
- PBXIP1 (PBX homeobox interacting protein 1)
- PDGFC (platelet derived growth factor C)
- PHYH (phytanoyl-CoA 2-hydroxylase)
- PIK3C2B (phosphatidylinositol-4-phosphate 3-kinase catalytic subunit type 2 beta)
- PLS1 (plastin 1)
- PPM1H (protein phosphatase, Mg2+/Mn2+ dependent 1H)
- PROS1 (protein S)
- PRUNE2 (prune homolog 2 with BCH domain)
- PSMB8 (proteasome 20S subunit beta 8)
- PSMB9 (proteasome 20S subunit beta 9)
- QPCT (glutaminyl-peptide cyclotransferase)
- QPRT (quinolinate phosphoribosyltransferase)
- RAP1GAP (RAP1 GTPase activating protein)
- RETREG1 (reticulophagy regulator 1)
- RNASE1 (ribonuclease A family member 1, pancreatic)
- RPS4Y1 (ribosomal protein S4 Y-linked 1)
- SELENBP1 (selenium binding protein 1)
- SELENOP (selenoprotein P)
- SERPINF1 (serpin family F member 1)
- SESN1 (sestrin 1)
- SOX4 (SRY-box transcription factor 4)
- TFF1 (trefoil factor 1)
- TFPI (tissue factor pathway inhibitor)
- TGFBR3 (transforming growth factor beta receptor 3)
- TLE1 (TLE family member 1, transcriptional corepressor)
- TM7SF2 (transmembrane 7 superfamily member 2)
- TPP1 (tripeptidyl peptidase 1)
- TRAPPC6A (trafficking protein particle complex subunit 6A)
- TUBA1A (tubulin alpha 1a)
- TXNIP (thioredoxin interacting protein)
- UCP2 (uncoupling protein 2)
- VWA5A (von Willebrand factor A domain containing 5A)
- WDTC1 (WD and tetratricopeptide repeats 1)
- WWOX (WW domain containing oxidoreductase)
- YPEL5 (yippee like 5)

Down-regulated or lower (46):
MAFF AURKA ENO1 EIF5A CCNB1 ASNS PHLDA1 CCNB2 PHLDA2 MYLK UBE2C ARPP19 CDC25A CCNF NOLC1 BIRC5 NTRK2 VCAN HPRT1 CHEK2 PTGS2 GINS2 FABP5 DDX21 ODC1
DBF4 UBE2S TMEM158 FGFBP1 EMP1 POLE2 SLC35F2 RRM2 CCNA2 CDC6 UPP1 EIF1AX TGFB1 GAL TAGLN2 FOSL1 TRIP13 CDKN2A XIST NOP16 CPE
